Organism: Homo sapiens
Source: Enrichr library LINCS L1000 Chem Pert
Set type: genes differentially expressed after treatment with a drug or compound
Resource: https://clue.io/

Up-regulated or higher (39):
ABI2, AK2, ALG12, ALX3, ATN1, BUB1, C11orf71, C2orf72, CAMK2B, CARD8, CASP6, CNPPD1, COA1, COCH, COLQ, COPS7B, COPS8, DYRK2, EI24, EPHB2, ESR1, FBXO24, FFAR2, FOXC2, GABRG2,
GYG2, IGF1R, IL15, IL17RB, IL27RA, MFNG, NIPSNAP1, NR0B1, NR0B2, POU3F2, TCTA, TGM1, TM4SF1, ULK2

Down-regulated or lower (40):
ABLIM1, ACSBG1, AFF1, ALDH6A1, ARHGAP25, ARPC2, ATG9A, ATP6V0C, BTBD3, C6orf62, CACNA1I, CCDC81, CCHCR1, CD53, CD55, CDK10, CDK13, CEP57, CLDN18, CREB3L1, CTNNA1, DAP, DEPDC5, DR1, DSG2,
DYNLL1, ECEL1, EID1, FGF5, FKBP4, GP9, H2AC11, H3C11, HMOX1, ITGB3BP, KLHL21, MELK, NRG1, PLEKHJ1, PLS3

Set: CPD002 MCF7 6H-wortmannin-10.0
